Gene list: CRCGN014_HEPG2_3H:A15
Species: Homo sapiens
Database: Harmonizome dataset Carcinogenome Chemical Perturbation Carcinogenicity Signatures
Description: 2,4-dimethoxyaniline.hcl 40.4 um perturbation at 3 h in HEPG2 (Carcinogenome)
Set type: small molecule perturbation
Association: gene-small molecule perturbation associations by differential expression of gene following small molecule perturbation
Measurement: gene expression by L1000 assay

Increased expression (39):
- CLPX (caseinolytic mitochondrial matrix peptidase chaperone subunit X)
- ADRB2 (adrenoceptor beta 2)
- MAMLD1 (mastermind like domain containing 1)
- STK10 (serine/threonine kinase 10)
- SFTPB (surfactant protein B)
- MAP7 (microtubule associated protein 7)
- PLSCR1 (phospholipid scramblase 1)
- NUDT9 (nudix hydrolase 9)
- PPP1R13B (protein phosphatase 1 regulatory subunit 13B)
- CYCS (cytochrome c, somatic)
- MYLK (myosin light chain kinase)
- INPP4B (inositol polyphosphate-4-phosphatase type II B)
- PTK2 (protein tyrosine kinase 2)
- SNAP25 (synaptosome associated protein 25)
- E2F2 (E2F transcription factor 2)
- C2CD2 (C2 calcium dependent domain containing 2)
- EGF (epidermal growth factor)
- CLOCK (clock circadian regulator)
- MYOM1 (myomesin 1)
- CA10 (carbonic anhydrase 10 (inactive))
- MAGEB2 (MAGE family member B2)
- PLA2G12A (phospholipase A2 group XIIA)
- PACSIN3 (protein kinase C and casein kinase substrate in neurons 3)
- CD63 (CD63 molecule)
- ONECUT1 (one cut homeobox 1)
- PHC2 (polyhomeotic homolog 2)
- SMUG1 (single-strand-selective monofunctional uracil-DNA glycosylase 1)
- NCOA4 (nuclear receptor coactivator 4)
- LOC122526780 (uncharacterized LOC122526780)
- RTN2 (reticulon 2)
- RRAGA (Ras related GTP binding A)
- ATG7 (autophagy related 7)
- SHC1 (SHC adaptor protein 1)
- GABRA6 (gamma-aminobutyric acid type A receptor subunit alpha6)
- TSPAN5 (tetraspanin 5)
- SLC25A46 (solute carrier family 25 member 46)
- COPZ1 (coat protein complex I subunit zeta 1)
- USP13 (ubiquitin specific peptidase 13)
- GOLM1 (golgi membrane protein 1)

Decreased expression (33):
- IARS2 (isoleucyl-tRNA synthetase 2, mitochondrial)
- LDHD (lactate dehydrogenase D)
- ST6GALNAC2 (ST6 N-acetylgalactosaminide alpha-2,6-sialyltransferase 2)
- KDM3A (lysine demethylase 3A)
- DNM1L (dynamin 1L)
- OXA1L (OXA1L mitochondrial inner membrane insertase)
- NT5DC2 (5'-nucleotidase domain containing 2)
- SLC7A5 (solute carrier family 7 member 5)
- ALAS1 (5'-aminolevulinate synthase 1)
- MACF1 (microtubule actin crosslinking factor 1)
- DHRS7 (dehydrogenase/reductase 7)
- TXNDC9 (thioredoxin domain containing 9)
- RHEB (Ras homolog, mTORC1 binding)
- TARBP1 (tRNA guanosine 2 -O-methyltransferase TARBP1)
- TRIB3 (tribbles pseudokinase 3)
- CSK (C-terminal Src kinase)
- NVL (nuclear VCP like)
- GPBP1L1 (GC-rich promoter binding protein 1 like 1)
- ENO2 (enolase 2)
- GLOD4 (glyoxalase domain containing 4)
- DNAJC15 (DnaJ heat shock protein family (Hsp40) member C15)
- PTCD3 (pentatricopeptide repeat domain 3)
- PPCS (phosphopantothenoylcysteine synthetase)
- ATP6V0E2 (ATPase H+ transporting V0 subunit e2)
- TOMM70 (translocase of outer mitochondrial membrane 70)
- ESYT1 (extended synaptotagmin 1)
- SERGEF (secretion regulating guanine nucleotide exchange factor)
- CNIH4 (cornichon family member 4)
- LAMTOR2 (late endosomal/lysosomal adaptor, MAPK and MTOR activator 2)
- SNRPE (small nuclear ribonucleoprotein polypeptide E)
- SUPV3L1 (Suv3 like RNA helicase)
- AMN (amnion associated transmembrane protein)
- NUP107 (nucleoporin 107)
